Organism: Homo sapiens
Source: Harmonizome dataset Tahoe Therapeutics Tahoe 100M Perturbation Atlas
Set type: drug perturbation
Association: gene-drug perturbation associations by differential expression of gene following drug perturbation
Measurement: gene expression by RNA-seq

Increased expression (100):
- PDE4B (phosphodiesterase 4B)
- EEF2 (eukaryotic translation elongation factor 2)
- HDAC9 (histone deacetylase 9)
- RBMS3 (RNA binding motif single stranded interacting protein 3)
- AHNAK (AHNAK nucleoprotein)
- HSP90AB1 (heat shock protein 90 alpha family class B member 1)
- SAMD4A (sterile alpha motif domain containing 4A)
- SSBP2 (single stranded DNA binding protein 2)
- B2M (beta-2-microglobulin)
- RPS27A (ribosomal protein S27a)
- ENO1 (enolase 1)
- RPS8 (ribosomal protein S8)
- ACTG1 (actin gamma 1)
- SCD (stearoyl-CoA desaturase)
- UBC (ubiquitin C)
- JUN (Jun proto-oncogene, AP-1 transcription factor subunit)
- CRIM1 (cysteine rich transmembrane BMP regulator 1)
- PABPC1 (poly(A) binding protein cytoplasmic 1)
- NPM1 (nucleophosmin 1)
- PCBP2 (poly(rC) binding protein 2)
- RPS3 (ribosomal protein S3)
- LDHA (lactate dehydrogenase A)
- MTHFD1L (methylenetetrahydrofolate dehydrogenase (NADP+ dependent) 1 like)
- ANXA1 (annexin A1)
- SEMA3A (semaphorin 3A)
- HNRNPA1 (heterogeneous nuclear ribonucleoprotein A1)
- HSPB1 (heat shock protein family B (small) member 1)
- PDGFC (platelet derived growth factor C)
- CITED2 (Cbp/p300 interacting transactivator with ED-rich tail 2)
- NAP1L1 (nucleosome assembly protein 1 like 1)
- CLIP1 (CAP-Gly domain containing linker protein 1)
- PPP1R15A (protein phosphatase 1 regulatory subunit 15A)
- MYL6 (myosin light chain 6)
- RPL3 (ribosomal protein L3)
- INPP4B (inositol polyphosphate-4-phosphatase type II B)
- HSP90AA1 (heat shock protein 90 alpha family class A member 1)
- BNIP3 (BCL2 interacting protein 3)
- ENO2 (enolase 2)
- RPL23 (ribosomal protein L23)
- RPL4 (ribosomal protein L4)
- EIF4A1 (eukaryotic translation initiation factor 4A1)
- RHOA (ras homolog family member A)
- SPTAN1 (spectrin alpha, non-erythrocytic 1)
- BACH2 (BACH transcriptional regulator 2)
- RPL31 (ribosomal protein L31)
- DNAJC5 (DnaJ heat shock protein family (Hsp40) member C5)
- PDE4D (phosphodiesterase 4D)
- RPS12 (ribosomal protein S12)
- CALR (calreticulin)
- SLC1A3 (solute carrier family 1 member 3)
- CDV3 (CDV3 homolog)
- RPS19 (ribosomal protein S19)
- EIF1 (eukaryotic translation initiation factor 1)
- RACK1 (receptor for activated C kinase 1)
- APP (amyloid beta precursor protein)
- EFNA5 (ephrin A5)
- POTEF (POTE ankyrin domain family member F)
- MDM2 (MDM2 proto-oncogene)
- ASCC3 (activating signal cointegrator 1 complex subunit 3)
- MYOF (myoferlin)
- RPL12 (ribosomal protein L12)
- RPLP1 (ribosomal protein lateral stalk subunit P1)
- ARL6IP1 (ARL6 interacting reticulophagy regulator 1)
- DYNC1H1 (dynein cytoplasmic 1 heavy chain 1)
- B3GALT1 (beta-1,3-galactosyltransferase 1)
- SET (SET nuclear proto-oncogene)
- ANK2 (ankyrin 2)
- OGA (O-GlcNAcase)
- EEF1A1 (eukaryotic translation elongation factor 1 alpha 1)
- CSDE1 (cold shock domain containing E1)
- CTIF (cap binding complex dependent translation initiation factor)
- RPL7A (ribosomal protein L7a)
- RPL13A (ribosomal protein L13a)
- AMOTL2 (angiomotin like 2)
- HLA-E (major histocompatibility complex, class I, E)
- ZFP36L1 (ZFP36 like 1 zinc finger CCCH-type)
- TCF7L2 (transcription factor 7 like 2)
- RPLP0 (ribosomal protein lateral stalk subunit P0)
- NFIA (nuclear factor I A)
- RPL37A (ribosomal protein L37a)
- N4BP2L2 (NEDD4 binding protein 2 like 2)
- ARID5B (AT-rich interaction domain 5B)
- YBX1 (Y-box binding protein 1)
- ARL4C (ARF like GTPase 4C)
- SRRM2 (serine/arginine repetitive matrix 2)
- EIF4B (eukaryotic translation initiation factor 4B)
- PPM1L (protein phosphatase, Mg2+/Mn2+ dependent 1L)
- HSPA5 (heat shock protein family A (Hsp70) member 5)
- MSI2 (musashi RNA binding protein 2)
- RPS4X (ribosomal protein S4 X-linked)
- LPP (LIM domain containing preferred translocation partner in lipoma)
- ZNF608 (zinc finger protein 608)
- APLP2 (amyloid beta precursor like protein 2)
- EEF1G (eukaryotic translation elongation factor 1 gamma)
- CPED1 (cadherin like and PC-esterase domain containing 1)
- MBNL2 (muscleblind like splicing regulator 2)
- PLCE1 (phospholipase C epsilon 1)
- SLC38A2 (solute carrier family 38 member 2)
- RPLP2 (ribosomal protein lateral stalk subunit P2)
- MLIP (muscular LMNA interacting protein)

Decreased expression (100):
NFAT5, PKM, VCL, FLNB, ADAM10, MINDY2, EML4, BMP10, CCND1, PYGB, GLI3, CACNB4, ITGB1, NBEA, LOXL3, SMNDC1, NPAS2, SERPINB1, SPRY4, SPATS2L, GLI2, ECT2, ALDH3A2, SOX6, SHC1,
HJURP, TJP1, CYB5B, DPYD, ALDH1A2, PIWIL1, PHLDA1, UNC13A, TTC28, DUSP6, ZMYND8, FOXP1, NCEH1, TBC1D22A, NF1, RTN4, AGAP1, PFN1, DUSP4, MAP3K14, BMP2K, ETV5, STAT1, USP34, TAS2R14,
CAMTA1, ITGA10, PRG2, MYO5C, NAV2, AP3B1, GSE1, HSPH1, TXNRD1, TMEM65, SEPTIN9, UBA6, HNRNPA2B1, DDAH1, NBAS, TOB1, SPRED2, SPRY1, GALNT10, NUP58, PTPRG, NDE1, CD55, ENTPD6, SBF2,
ANKRD36B, ATP9B, SDK1, TSC22D1, TM4SF1, TMEM41B, JMJD1C, EIF4A2, LIMD1, RFC3, VPS13B, PAN3, EXOC6B, SPRED1, MICAL2, SRPK2, GBE1, S100A11, PRKRIP1, PLXNA2, ITGA6, DENND1A, RRM2, ADNP, TMEM39A

Gene list: Binimetinib_SNU-1
Binimetinib perturbation in SNU-1 cell line (Tahoe Therapeutics)
